RP3-510D11.2-ASO_G0234546_07-DEGs
Homo sapiens, Enrichr library FANTOM6 lncRNA KD DEGs

Set type: genes differentially expressed after knockdown, knockout, mutation or overexpression of the named gene
Resource: https://fantom.gsc.riken.jp/6/

Up-regulated or higher (33):
- ATL2 (atlastin GTPase 2)
- H3C15 (H3 clustered histone 15)
- RNU1-39P (RNA, U1 small nuclear 39, pseudogene)
- LINC01619 (long independently transcribed non-coding RNA 1619)
- HNRNPA1L2 (heterogeneous nuclear ribonucleoprotein A1 like 2)
- RPL27 (ribosomal protein L27)
- NOL11 (nucleolar protein 11)
- SIX1 (SIX homeobox 1)
- HCP5 (HLA complex P5)
- RNU5F-1 (RNA, U5F small nuclear 1)
- TUBB1 (tubulin beta 1 class VI)
- PDCD7 (programmed cell death 7)
- TLE4 (TLE family member 4, transcriptional corepressor)
- RPL18AP6 (ribosomal protein L18a pseudogene 6)
- LINC00910 (long independently transcribed non-coding RNA 910)
- PSMB4 (proteasome 20S subunit beta 4)
- BTG1 (BTG anti-proliferation factor 1)
- VPS9D1-AS1 (VPS9D1 antisense RNA 1)
- RPL26P27 (ribosomal protein L26 pseudogene 27)
- ZNF493 (zinc finger protein 493)
- ANKRD28 (ankyrin repeat domain 28)
- NOA1 (nitric oxide associated 1)
- PPP1R15B (protein phosphatase 1 regulatory subunit 15B)
- POLR2B (RNA polymerase II subunit B)
- MIR4638 (microRNA 4638)
- ZMAT2 (zinc finger matrin-type 2)
- LOC93622
- RPS6 (ribosomal protein S6)
- SCAF8 (SR-related CTD associated factor 8)
- RTL5 (retrotransposon Gag like 5)
- ZNF814 (zinc finger protein 814)
- ALKBH8 (alkB homolog 8, tRNA methyltransferase)
- S100P (S100 calcium binding protein P)

Down-regulated or lower (102):
- AACS (acetoacetyl-CoA synthetase)
- ACO2 (aconitase 2)
- ACTG2 (actin gamma 2, smooth muscle)
- ADAM19 (ADAM metallopeptidase domain 19)
- ADI1 (acireductone dioxygenase 1)
- AFAP1L1 (actin filament associated protein 1 like 1)
- AHNAK (AHNAK nucleoprotein)
- ALKBH3 (alkB homolog 3, alpha-ketoglutarate dependent dioxygenase)
- ANO6 (anoctamin 6)
- ATP1B3 (ATPase Na+/K+ transporting subunit beta 3)
- B4GALT4 (beta-1,4-galactosyltransferase 4)
- CCN1 (cellular communication network factor 1)
- CD302 (CD302 molecule)
- CD82 (CD82 molecule)
- CDC42EP1 (CDC42 effector protein 1)
- CDYL2 (chromodomain Y like 2)
- CERCAM (cerebral endothelial cell adhesion molecule)
- CKAP2 (cytoskeleton associated protein 2)
- CNN3 (calponin 3)
- COL16A1 (collagen type XVI alpha 1 chain)
- COL18A1 (collagen type XVIII alpha 1 chain)
- COL6A1 (collagen type VI alpha 1 chain)
- CORO1C (coronin 1C)
- CXCL1 (C-X-C motif chemokine ligand 1)
- DCPS (decapping enzyme, scavenger)
- DKK1 (dickkopf Wnt signaling pathway inhibitor 1)
- DPM1 (dolichyl-phosphate mannosyltransferase subunit 1, catalytic)
- EPB41L1 (erythrocyte membrane protein band 4.1 like 1)
- EXT2 (exostosin glycosyltransferase 2)
- F3 (coagulation factor III, tissue factor)
- FBLN1 (fibulin 1)
- FBXO17 (F-box protein 17)
- FKBP11 (FKBP prolyl isomerase 11)
- FLNB (filamin B)
- FTL (ferritin light chain)
- GADD45B (growth arrest and DNA damage inducible beta)
- GLUL (glutamate-ammonia ligase)
- GRINA (glutamate ionotropic receptor NMDA type subunit associated protein 1)
- HEATR5A (HEAT repeat containing 5A)
- HK1 (hexokinase 1)
- HNRNPA2B1 (heterogeneous nuclear ribonucleoprotein A2/B1)
- HNRNPAB (heterogeneous nuclear ribonucleoprotein A/B)
- ID2 (inhibitor of DNA binding 2)
- IFITM10 (interferon induced transmembrane protein 10)
- IGFBP7 (insulin like growth factor binding protein 7)
- INPP5F (inositol polyphosphate-5-phosphatase F)
- IRF1 (interferon regulatory factor 1)
- ITM2B (integral membrane protein 2B)
- JPT1 (Jupiter microtubule associated homolog 1)
- KLHL15 (kelch like family member 15)
- KRI1 (KRI1 homolog)
- LDHA (lactate dehydrogenase A)
- LIMCH1 (LIM and calponin homology domains 1)
- MAP2K3 (mitogen-activated protein kinase kinase 3)
- MAP4K4 (mitogen-activated protein kinase kinase kinase kinase 4)
- MICAL2 (microtubule associated monooxygenase, calponin and LIM domain containing 2)
- MIMS2 (mitochondrial inner membrane structural 2)
- MIR3189 (microRNA 3189)
- MRPS6 (mitochondrial ribosomal protein S6)
- MSL3B (MSL complex subunit 3B)
- MTND1P30 (MT-ND1 pseudogene 30)
- NCKAP5L (NCK associated protein 5 like)
- NDRG1 (N-myc downstream regulated 1)
- NES (nestin)
- NFKBIA (NFKB inhibitor alpha)
- NLN (neurolysin)
- NOP56 (NOP56 ribonucleoprotein)
- OGFRL1 (opioid growth factor receptor like 1)
- PALM2AKAP2 (PALM2 and AKAP2 fusion)
- PEG10 (paternally expressed 10)
- PHLDA2 (pleckstrin homology like domain family A member 2)
- PIEZO1 (piezo type mechanosensitive ion channel component 1 (Er blood group))
- PIGQ (phosphatidylinositol glycan anchor biosynthesis class Q)
- PKM (pyruvate kinase M1/2)
- PLAU (plasminogen activator, urokinase)
- PLPP4 (phospholipid phosphatase 4)
- PTGS1 (prostaglandin-endoperoxide synthase 1)
- RAB5C (RAB5C, member RAS oncogene family)
- RALA (RAS like proto-oncogene A)
- RBPMS (RNA binding protein, mRNA processing factor)
- RFTN1 (raftlin, lipid raft linker 1)
- RMC1 (regulator of MON1-CCZ1)
- RMRP (RNA component of mitochondrial RNA processing endoribonuclease)
- RN7SK (RNA component of 7SK nuclear ribonucleoprotein)
- SAMHD1 (SAM and HD domain containing deoxynucleoside triphosphate triphosphohydrolase 1)
- SDC4 (syndecan 4)
- SLC25A4 (solute carrier family 25 member 4)
- SLC38A2 (solute carrier family 38 member 2)
- SLC5A3 (solute carrier family 5 member 3)
- SLFN11 (schlafen family member 11)
- SPIN4 (spindlin family member 4)
- SSH1 (slingshot protein phosphatase 1)
- SUFU (SUFU negative regulator of hedgehog signaling)
- THBS1 (thrombospondin 1)
- TMEM47 (transmembrane protein 47)
- TPI1 (triosephosphate isomerase 1)
- TPM2 (tropomyosin 2)
- TRAF4 (TNF receptor associated factor 4)
- TUBA1A (tubulin alpha 1a)
- UQCC5 (ubiquinol-cytochrome c reductase complex assembly factor 5)
- ZNF697 (zinc finger protein 697)
- ZNF770 (zinc finger protein 770)
